Oxaprozin_NCI-H23
Homo sapiens, Harmonizome dataset Tahoe Therapeutics Tahoe 100M Perturbation Atlas

Oxaprozin perturbation in NCI-H23 cell line (Tahoe Therapeutics)

Set type: drug perturbation
Association: gene-drug perturbation associations by differential expression of gene following drug perturbation
Measurement: gene expression by RNA-seq

Increased expression (100):
- ERRFI1 (ERBB receptor feedback inhibitor 1)
- AKAP12 (A-kinase anchoring protein 12)
- TXNRD1 (thioredoxin reductase 1)
- SLC2A3 (solute carrier family 2 member 3)
- ERC1 (ELKS/RAB6-interacting/CAST family member 1)
- HERC4 (HECT and RLD domain containing E3 ubiquitin protein ligase 4)
- RERE (arginine-glutamic acid dipeptide repeats)
- COPA (coat protein complex I subunit alpha)
- CSNK1A1 (casein kinase 1 alpha 1)
- ATXN2 (ataxin 2)
- TAS2R14 (taste 2 receptor member 14)
- ZCCHC7 (zinc finger CCHC-type containing 7)
- ZNF638 (zinc finger protein 638)
- MACF1 (microtubule actin crosslinking factor 1)
- MKLN1 (muskelin 1)
- USP34 (ubiquitin specific peptidase 34)
- PPP6R3 (protein phosphatase 6 regulatory subunit 3)
- NUFIP2 (nuclear FMR1 interacting protein 2)
- RAD51B (RAD51 paralog B)
- ITGB1 (integrin subunit beta 1)
- TRIO (trio Rho guanine nucleotide exchange factor)
- NF1 (neurofibromin 1)
- OGA (O-GlcNAcase)
- ANO6 (anoctamin 6)
- YBX3 (Y-box binding protein 3)
- ASH1L (ASH1 like histone lysine methyltransferase)
- ESYT2 (extended synaptotagmin 2)
- SAMD4A (sterile alpha motif domain containing 4A)
- RBM39 (RNA binding motif protein 39)
- FAM168A (family with sequence similarity 168 member A)
- FBXO11 (F-box protein 11)
- KDM2A (lysine demethylase 2A)
- UBR4 (ubiquitin protein ligase E3 component n-recognin 4)
- SBNO1 (strawberry notch homolog 1)
- TMEM41B (transmembrane protein 41B)
- GRAMD1B (GRAM domain containing 1B)
- EHBP1 (EH domain binding protein 1)
- NBEAL1 (neurobeachin like 1)
- DYNC1H1 (dynein cytoplasmic 1 heavy chain 1)
- CAMKMT (calmodulin-lysine N-methyltransferase)
- TAF15 (TATA-box binding protein associated factor 15)
- HSPD1 (heat shock protein family D (Hsp60) member 1)
- GBE1 (1,4-alpha-glucan branching enzyme 1)
- PPP2R5E (protein phosphatase 2 regulatory subunit B'epsilon)
- ATP2C1 (ATPase secretory pathway Ca2+ transporting 1)
- THOC2 (THO complex subunit 2)
- CAMTA1 (calmodulin binding transcription activator 1)
- YWHAZ (tyrosine 3-monooxygenase/tryptophan 5-monooxygenase activation protein zeta)
- CCND2 (cyclin D2)
- PTPRN2 (protein tyrosine phosphatase receptor type N2)
- SNX14 (sorting nexin 14)
- MON2 (MON2 regulator of endosome-to-Golgi trafficking)
- HSP90B1 (heat shock protein 90 beta family member 1)
- TMEM131 (transmembrane protein 131)
- AKAP9 (A-kinase anchoring protein 9)
- UBR5 (ubiquitin protein ligase E3 component n-recognin 5)
- ETS1 (ETS proto-oncogene 1, transcription factor)
- ACTR3 (actin related protein 3)
- ETNK1 (ethanolamine kinase 1)
- SRP54 (signal recognition particle 54)
- NIPBL (NIPBL cohesin loading factor)
- IGF2BP3 (insulin like growth factor 2 mRNA binding protein 3)
- KDM3A (lysine demethylase 3A)
- RBM25 (RNA binding motif protein 25)
- CNOT4 (CCR4-NOT transcription complex subunit 4)
- CLIP1 (CAP-Gly domain containing linker protein 1)
- KHDRBS1 (KH RNA binding domain containing, signal transduction associated 1)
- PPME1 (protein phosphatase methylesterase 1)
- GOLGA4 (golgin A4)
- LRCH3 (leucine rich repeats and calponin homology domain containing 3)
- ARHGEF10 (Rho guanine nucleotide exchange factor 10)
- ZFC3H1 (zinc finger C3H1-type containing)
- FLOT1 (flotillin 1)
- PRKRIP1 (PRKR interacting protein 1)
- RSRP1 (arginine and serine rich protein 1)
- DCAF10 (DDB1 and CUL4 associated factor 10)
- P4HA1 (prolyl 4-hydroxylase subunit alpha 1)
- ANKRD12 (ankyrin repeat domain 12)
- SF3B1 (splicing factor 3b subunit 1)
- NFAT5 (nuclear factor of activated T cells 5)
- DENND1A (DENN domain containing 1A)
- PFKP (phosphofructokinase, platelet)
- ARHGAP5 (Rho GTPase activating protein 5)
- USP9X (ubiquitin specific peptidase 9 X-linked)
- ATP13A3 (ATPase 13A3)
- TRPC4AP (transient receptor potential cation channel subfamily C member 4 associated protein)
- ASCC3 (activating signal cointegrator 1 complex subunit 3)
- SEC31A (SEC31 homolog A, COPII component)
- SMYD3 (SET and MYND domain containing 3)
- VMP1 (vacuole membrane protein 1)
- PDLIM5 (PDZ and LIM domain 5)
- TRIM33 (tripartite motif containing 33)
- WSB1 (WD repeat and SOCS box containing 1)
- MYO6 (myosin VI)
- CANX (calnexin)
- CTTNBP2NL (CTTNBP2 N-terminal like)
- SCD (stearoyl-CoA desaturase)
- MTF2 (metal response element binding transcription factor 2)
- TIPARP (TCDD inducible poly(ADP-ribose) polymerase)
- EIF4B (eukaryotic translation initiation factor 4B)

Decreased expression (100):
- GAPDH (glyceraldehyde-3-phosphate dehydrogenase)
- TFPI2 (tissue factor pathway inhibitor 2)
- TMSB10 (thymosin beta 10)
- VIM (vimentin)
- PFN1 (profilin 1)
- HSP90AA1 (heat shock protein 90 alpha family class A member 1)
- SMC4 (structural maintenance of chromosomes 4)
- RPS6 (ribosomal protein S6)
- RPL35A (ribosomal protein L35a)
- RPL19 (ribosomal protein L19)
- RPS8 (ribosomal protein S8)
- ATP5F1E (ATP synthase F1 subunit epsilon)
- PABPC1 (poly(A) binding protein cytoplasmic 1)
- RPL12 (ribosomal protein L12)
- KLF6 (KLF transcription factor 6)
- RPL23 (ribosomal protein L23)
- DNAJA1 (DnaJ heat shock protein family (Hsp40) member A1)
- EIF5B (eukaryotic translation initiation factor 5B)
- RPL17-C18orf32 (RPL17-C18orf32 readthrough)
- EIF4G2 (eukaryotic translation initiation factor 4 gamma 2)
- RPS19 (ribosomal protein S19)
- IFI6 (interferon alpha inducible protein 6)
- VDAC1 (voltage dependent anion channel 1)
- EGR1 (early growth response 1)
- PSMA7 (proteasome 20S subunit alpha 7)
- HNRNPH1 (heterogeneous nuclear ribonucleoprotein H1)
- PNPT1 (polyribonucleotide nucleotidyltransferase 1)
- AP1S3 (adaptor related protein complex 1 subunit sigma 3)
- RPLP1 (ribosomal protein lateral stalk subunit P1)
- RPL27 (ribosomal protein L27)
- RPL26 (ribosomal protein L26)
- RPL9 (ribosomal protein L9)
- HMGB1 (high mobility group box 1)
- PARP14 (poly(ADP-ribose) polymerase family member 14)
- RPL37 (ribosomal protein L37)
- RPL35 (ribosomal protein L35)
- PRKDC (protein kinase, DNA-activated, catalytic subunit)
- EIF2AK2 (eukaryotic translation initiation factor 2 alpha kinase 2)
- RPS15 (ribosomal protein S15)
- YWHAB (tyrosine 3-monooxygenase/tryptophan 5-monooxygenase activation protein beta)
- RPS17 (ribosomal protein S17)
- CELF1 (CUGBP Elav-like family member 1)
- HELZ2 (helicase with zinc finger 2)
- YBX1 (Y-box binding protein 1)
- PALM2AKAP2 (PALM2 and AKAP2 fusion)
- RPS27 (ribosomal protein S27)
- RPS10 (ribosomal protein S10)
- CLSPN (claspin)
- SEPTIN7 (septin 7)
- MT2A (metallothionein 2A)
- RASSF8 (Ras association domain family member 8)
- RPS29 (ribosomal protein S29)
- MYL12B (myosin light chain 12B)
- TMEM245 (transmembrane protein 245)
- MTHFD2 (methylenetetrahydrofolate dehydrogenase (NADP+ dependent) 2, methenyltetrahydrofolate cyclohydrolase)
- DDX1 (DEAD-box helicase 1)
- ZNFX1 (zinc finger NFX1-type containing 1)
- RPS16 (ribosomal protein S16)
- RPS4X (ribosomal protein S4 X-linked)
- PDIA6 (protein disulfide isomerase family A member 6)
- ITPR2 (inositol 1,4,5-trisphosphate receptor type 2)
- SON (SON DNA and RNA binding protein)
- RPL28 (ribosomal protein L28)
- CALR (calreticulin)
- TRMT11 (tRNA methyltransferase 11)
- FOXP1 (forkhead box P1)
- RPL31 (ribosomal protein L31)
- H3-3B (H3.3 histone B)
- EEF2 (eukaryotic translation elongation factor 2)
- POTEF (POTE ankyrin domain family member F)
- ARPC5 (actin related protein 2/3 complex subunit 5)
- PTMS (parathymosin)
- RPL32 (ribosomal protein L32)
- RPS25 (ribosomal protein S25)
- RPL18 (ribosomal protein L18)
- RPL34 (ribosomal protein L34)
- MAP1B (microtubule associated protein 1B)
- CCT4 (chaperonin containing TCP1 subunit 4)
- CALM1 (calmodulin 1)
- FUS (FUS DNA/RNA binding protein)
- CCND1 (cyclin D1)
- TNRC6B (trinucleotide repeat containing adaptor 6B)
- EIF2S2 (eukaryotic translation initiation factor 2 subunit beta)
- UQCRB (ubiquinol-cytochrome c reductase binding protein)
- RAD50 (RAD50 double strand break repair protein)
- RPS21 (ribosomal protein S21)
- EPAS1 (endothelial PAS domain protein 1)
- DIAPH3 (diaphanous related formin 3)
- EGFR (epidermal growth factor receptor)
- EIF3J (eukaryotic translation initiation factor 3 subunit J)
- RECQL (RecQ like helicase)
- SENP6 (SUMO specific peptidase 6)
- TAGLN2 (transgelin 2)
- BAZ1B (bromodomain adjacent to zinc finger domain 1B)
- PMP22 (peripheral myelin protein 22)
- RTN4 (reticulon 4)
- WDR70 (WD repeat domain 70)
- HMGA1 (high mobility group AT-hook 1)
- SLC25A5 (solute carrier family 25 member 5)
- SCFD1 (sec1 family domain containing 1)
